Gene list: H1N1 influenza virus (pandemic strain)_human_peripheral blood cells_GDS4240_microbe:173
Species: Homo sapiens
Database: Enrichr library Microbe Perturbations from GEO
Study: GDS4240
Set type: genes differentially expressed after infection
Resource: http://www.ncbi.nlm.nih.gov/geo/

Up-regulated or higher (405):
ABCA13, ADAM9, ADM, AHSP, AIM2, ALDH1L2, ALPL, ANKRD22, ANKRD28, ANKRD34B, ANLN, ANXA1, ANXA3, APOBEC3B, AQP10, ARG1, ARHGAP11A, ARHGAP42, ASPH, ASPM, ATP5F1E, ATP5F1EP2, ATP5MJ, ATP5PO, AURKA,
BCL2A1, BLOC1S1, BMX, BPI, BUB1, CARD17P, CASP5, CCNA2, CCNB1, CCNB2, CCNE2, CD177, CD24, CD274, CD38, CD63, CDC25A, CDC45, CDC6, CDCA2, CDCA5, CDK1, CDK14, CDKN3, CEACAM1,
CEACAM6, CEACAM8, CENPF, CENPI, CEP55, CEP97, CFAP54, CHEK1, CHIT1, CHMP5, CKAP4, CKS2, CLEC1B, CLEC4D, CLEC4E, CLEC5A, CLIC4, CLSPN, CLU, CMTM5, CNIH4, COX7A2, COX7B, COXFA4, CR1,
CR1L, CRISP3, CST7, CSTA, CTSL, CYP1B1, CYSTM1, CYTOR, DACH1, DBI, DDAH2, DDX3Y, DEFA3, DEFA4, DENND5B, DEPDC1, DEPDC1B, DHFR, DHRS9, DLGAP5, DNA2, DNAJA1, DNAJB11, DNAJC15, DRAM1,
DTL, EGF, EIF1AY, ELL2, ENTPD7, EPSTI1, ERH, ERLEC1, ESCO2, EVI2A, EXO1, F5, FABP5P3, FAM111B, FAM151B, FAM20A, FBXO5, FCAR, FCER1G, FCGR1CP, FLJ27255, FOXM1, GADD45A, GALNT14, GGH,
GINS2, GMNN, GPR160, GPR84, GPRC5D, GRB10, GYG1, H1-2, H1-5, H1-6, H2AC11, H2AC12, H2AC13, H2AC14, H2AC16, H2AC17, H2AC18, H2AC21, H2AC4, H2AC7, H2AC8, H2AZ1, H2BC11, H2BC12, H2BC12L,
H2BC14, H2BC17, H2BC21, H2BC4, H2BC5, H2BC6, H2BC7, H2BC8, H2BC9, H3C1, H3C10, H3C11, H3C12, H3C13, H3C2, H3C7, H3C8, H4C12, H4C13, H4C14, H4C15, H4C2, H4C3, H4C4, H4C5,
H4C8, HAT1, HGF, HJURP, HK3, HMGB2, HMMR, HP, HPGD, HPR, HSP90AA1, HSP90AA2P, HSP90B1, HSPA13, HSPB1, IFI27, IFI44, IFI44L, IFI6, IFITM1, IFITM3, IGHA1, IGHD, IGHG1, IGHG4,
IGHM, IGHV3-23, IGHV3-48, IGK, IGKC, IGKV3-20, IGLJ3, IGLL5, IGLV6-57, IL18R1, IL18RAP, IL1R2, IRAK3, IRF4, ITGA2B, ITGB3, ITM2C, JCHAIN, JUN, KCNE1, KDM5D, KIF11, KIF14, KIF18A, KIF23,
KIF4A, KLHL2, KNL1, KPNA2, KREMEN1, LAMC1, LAPTM4B, LCN2, LDHA, LGALS1, LILRA5, LIPN, LMAN1, LMNB1, LOC1720, LOC285847, LRRN1, LSM3, LSMEM1, LTF, LY6E, MACC1, MAN1A1, MANSC1, MAP2K6,
MAPK14, MCEMP1, MCM10, MELK, METTL9, MKI67, MMADHC, MMP8, MMP9, MMRN1, MPO, MRPL51, MS4A4A, MTHFD2, MYBL2, MYL6, MZB1, NCAPG, NCAPH, NDUFAF1, NDUFB3, NEK2, NFIL3, NLRC4, NME1-NME2,
NMRAL2P, NOP10, NQO2, NSUN7, NUF2, NUSAP1, OASL, OLAH, OLFM4, OR2B6, PARM1, PARPBP, PBK, PCLAF, PCMT1, PDIA4, PDLIM1, PDSS1, PFKFB2, PFKFB3, PHGDH, PHTF1, PLAAT2, PLK1, PLK4,
PLOD2, PLSCR1, POLE2, POLQ, POMP, PPP4R2, PRC1, PROS1, PSAT1, PSMA2, PSMA6, PSMB6, PTGS1, PTTG1, RABGEF1, RAD51, RAD51AP1, RAP1GAP, RIDA, RNASE1, RNASE2, RNASE2CP, RNASE3, RNU4-1, RNU5E-1,
RPL10, RPL26, RPL36A, RPL41P5, RPS17, RPS4Y1, RRM2, RSAD2, RUMY1, RUMY4, S100A12, S100A8, S100A9, S100P, SAMSN1, SCARNA10, SCFV, SEC11C, SEC24A, SELP, SF3B6, SHCBP1, SIGLEC14, SIGLEC5, SIPA1L2,
SLC22A4, SLC26A8, SLC2A5, SLC37A3, SLC44A1, SLC7A11, SLC7A5, SLIRP, SLPI, SMPDL3A, SNORA22, SNORA73A, SOCS3, SPAG5, SPATS2, SPATS2L, SPC25, SUB1, SULT1B1, TBCA, TCN1, TDRD9, TICRR, TIFA, TK1,
TLR5, TMEM258, TMT1B, TMTC1, TNFAIP6, TNFRSF17, TOP2A, TPST1, TPX2, TREML1, TRIB1, TRIP13, TTK, TUBG1, TXN, UAP1, UBE2J1, UBE2T, UCHL1, UGCG, UPP1, UQCRHL, USP41P, UTY, VBP1,
VNN1, WDHD1, XBP1, ZNF215, ZNF230

Down-regulated or lower (194):
HLA-DRA, DENND11, ZFP36L2, AHR, BCL2L1, SKAP1, SLC25A39, SPOCK2, CD4, VPS13C, FAXDC2, CA5B, EEIG1, DUSP6, ETS1, NELL2, DCAF12, RASGRP1, HBG2, TARP, PRR5L, SULF2, CASS4, SELENBP1, RIOX2,
SLC7A7, RCAN3, KLF12, EPHA4, PTGER4, IL5RA, ITK, SH2D1B, INPP4B, SNCA, KLRF1, DPP4, TSPAN5, DTHD1, CAMK1D, FCRL6, LCK, APOL3, IL2RB, EPB41, PTGDR, SYNE2, RORA, CHI3L1, CCR3,
NFATC2, GBP4, ALDH1A1, PATJ, ESYT1, GNLY, HVCN1, FRY, MYBL1, HLA-DPB1, TGFBI, NOG, TMOD1, HLA-DQB1, STRADB, TIGIT, CEP78, CPPED1, ALDH2, AOAH, TMEM229B, CTSW, RAB2B, FYN, CD160,
LGALS2, PARP15, NT5E, ELAPOR1, PLCB1, TESPA1, CD40LG, TRGC2, CSF1R, CPVL, GBP5, KLRC4-KLRK1, SLC4A1, PLEKHA1, THEMIS, TRAF5, CD244, ADGRG1, EPHX2, MARCHF8, SCIMP, VSIG1, SAMD3, OR2W3, MS4A7,
ASCC2, PRF1, CD8A, KLRD1, CYSLTR2, MCOLN2, AMPD2, MPZL2, TMEM164, RTN1, LRRN3, CCR4, GSPT1, IL7R, CD28, AHNAK, HLA-DRB3, PRKCH, OGFRL1, SLC4A7, RRN3P2, EPB42, DOK2, GZMK, CD1C,
KLRC3, PYHIN1, CBLB, DAPK1, CD2, CD3G, SNORA62, HLA-DPA1, STAT4, KLRC4, FECH, DMTN, PDZK1IP1, ABCD2, TNFAIP2, CX3CR1, FBXO7, BNIP3L, HBZ, SLC14A1, TC2N, CD74, RPS6KA5, PHOSPHO1, HLA-DMB,
TRGV5, ALOX15, PDCD4, HLA-DMA, DOCK9, MKRN1, PRKCQ, MBNL3, TRAJ17, TRERF1, FCRL3, CD3E, KLRG1, NCALD, ADGRE4P, TGFBR3, YBX3, CD96, SNORD64, NMT2, PLA2G7, VCAN, FGL2, PSMF1, IKZF3,
ADGRE3, ADA2, SLC37A2, PID1, MPEG1, FLJ44896, GCNT4, ARRB1, GYPC, GPR174, GOLGA8A, ABCB1, KLRK1, LY75-CD302, SH2D1A, TRANK1, DOCK10, GPR15, IKZF2
